Gene set: MGS138 Murine quad mdx v ctl PMID 16011810
Species: Mus musculus
Database: Enrichr library SysMyo Muscle Gene Sets
Study: PMID:16011810
Set type: genes differentially expressed in disease samples or models against controls
Resource: http://sys-myo.rhcloud.com/

Down-regulated or lower (800):
Timm10b Hexa Phc2 Ube2e1 Spata6 Cct7 Sec61g Glul Heph Tm4sf1 Ybx1 Pitx1 Ptp4a3 Prdx3 Slc12a2 Bckdk Pias2 Suclg2 Tango2 Tbx3 Jak2 Cnpy2 Pepd Hsd17b10 Nfib
Fech Psmb7 Ank Psma2 Nudt19 Popdc2 Egfr Arl2 Idh3g Sptlc2 Trim54 Psmb6 Psmb5 Ktn1 Ei24 Galnt3 Fh1 Dexi Slc30a4 Zbtb17 Sod1 Ak1 Aktip Pou2f2 Bub3
Psmd7 Rilpl1 Fkbp3 Bloc1s6 Elp5 Calm3 Fbxo6 Sqstm1 Muc1 Cyth1 Tnni2 Ugt8a Acin1 Crx Zan Tmod4 Tpst2 Sypl1 Tcf15 Slc25a5 Bax Phyh Arih1 Scyl1 Sgcg
Adam17 Mea1 Adcy9 Rps11 Dvl1 Psmc3 Tor1b Polr2c Gm10053 Cycs Cyba Lef1 Nmu Pla2g7 B4GALT5CLPP Cox5a Nfix Pgk1-rs7 AC116421.1 Arl4a Erh Actn3 Ube3a Phb1 Cox4i1 C1qbp
Stx7 Socs2 Psmc2 Lefty1 Ltbp3 Got1 HNRNPCSNRPC Il12a Pitpna Abcb1a Sh3bgr Supt5 Smarcal1 Cbx5 Ppp2r5d Aldh2 Bckdhb Jak1 Pgam1 Tsc2 Ppp1r3c Psme2b Fbxo9 Fkbp2 Fgd3
Nckipsd Timm22 Ulk1 Wrnip1 Eef1d Hyal1 H2-D1 Ppp2cb Timm23 Elp2 Cse1l Mbd3 Eif1 Tubd1 Ldhb Erbin Tspan7 Amy1 Ugdh Sod2 Hint1 Cd84 Nsmaf Utp4 Gria4
Emg1 Wee1 Tbata Gm12033 Fnta Cops3 Pcdh10 Ptges Eya4 Dpagt1 Man1a Ndufa1 Ulk2 Msrb3 Rabgef1 Cfl1 PDGFAUFC1 Tslp Ntrk2 Cav1 CIB2UBE2B Ldb3 Mapk3 Pmm1 Hk1
Rtf1 Slc7a3 Eif6 Eci1 Eif4g2 Dgat1 Ogdh Eci2 Btrc Cxcl5 GRPEL2BCAT2 Rps4x PITX2ZFP85-RS1 Polr1d Yipf7 Rpl7a Slc6a14 Mrps9 Ruvbl2 Cyp2d9 Tpd52l1 Npc1 Zfp207 Adh5 Lamtor3
Atp6v1e1 Kpna1 Myod1 Cfd Paf1 Mbnl1 KCNJ1PLA2G6 Morc2a Pfkfb3 Gstp1 Sac3d1 Myom1 Nans Ddt Nppb Plpp1 Prkcq Prdx1 Cybrd1 Clu Slc22a4 Rbl1 Zfand5 Pde1c Orm1
Cd7 Pgam2 Tbx15 Cbr2 Phlda3 Nfil3 Syngr1 Ly6c1 Alas1 Morf4l2 Pde10a Tagln Scin Orc1 Rps6ka1 Pik3r2 Pfdn2 Mpc1 Muc5ac Eif3e Rpl36 Eef2 Rcor2 Impdh1 Tdg
Bag3 Oaz1 STRA13 Rnf7 Hacd2 Foxd3 Arpc3 H3c11 Gnmt Vapa Nap1l4 Zfp467 Gapdh Serf2 Gfer Bckdha Glrx2 Lipg Cbx3 Bpnt1 Sqor Taldo1 Vldlr Abcc9 Retnla
Anapc5 Scand1 Med24 Cbx3-ps6 Psmd4 H1f2 Rpp30 Capzb Fbxw4 Pax4 Eprs1 Ntan1 Vasp Hoxa2 Cyp4f14 Orc6 Kdr DPYSL4SEC1 Cdc42 Phkg1 Dmc1 Ghr Ccrl2 Suclg1 Lgals1
Tsc22d3 DDX5DAG1 Nat2 Dab1 Snrpb2 Acp5 Cav3 Map3k19 Slit1 Gamt Ubp1 Usp4 Ints6 Sema6c Rpl6 Def6 Higd1a Tfg Atf4 Fdft1 Cwc15 Eif4ebp1 Ppp1ca Mid1 Aimp1
Stard3 Akr1e1 Mif Hnrnph2 Pex2 Evl Arl6ip4 Ppp3cc Rorc Styx-ps Cobl Herpud1 Rras Ppp1r1a Sdhb Ireb2 Adar Cox7a1 Nodal Camk2b Atp6ap1 Acp3 Pcbp1 Adam9 Gadd45g
Cyp4a12a Pla2g2f Atp5f1c Slc22a3 Limd1 CALM1VDAC3 Pex7 TDHHEY1 Atp5mf Sry Nipsnap2 Kcna6 Gapdhs Apip H2az1 Itm2b Xrcc5 Vcp Pts Siva1 B2m AC239834.2 Msl3 Akip1 Tnni3
Tex9 Ing3 Rps26 Pola2 Nxn Rfx1 Irx1 Nfs1 Capn3 Zfp110 Pygm Faf1 Pabpc1 Zfp472 S100a1 Rtn2 Pcmt1 Jtb Psma4 Ube2l3 Sox7 Gdap2 E2f6 Sox10 Amacr
Gdf3 Pebp1 Cacna1a Npm1 Nprl2 Nup88 Scamp4 Pole3 Gdf1 Hgh1 Plin4 Rps3 Calm2 Prkch Fabp4 Ldha Actl7a Pdcd2 Apoc1 Cd1d1 Flt3l Rnf130 Inhba Pf4 Clpx
Slc25a20 Hipk1 Dpysl2 Pkia Chi3l1 Srsf2 Akr1b8 Sra1 Cacna1e Pqbp1 H3c8 Ddit3 Hspe1 Cct4 Zpr1 Rarb Egf Psmg2 Smarcc1 Ap4s1 Plekhb1 Lsm2 Apbb2 Vwa7 Eed
Cbll1 Prl Vdac2 Igfals Timm17a Cyp2e1 Clpb Vill Tmod1 Dpep1 Slc4a1ap Eif3i Smpd1 Popdc1 CML3 Art1 Nfu1 Trappc9 Fabp3 Snta1 Sord Dut Hspa9 Zfp36l1 Ogg1
Rrm1 Atp5f1a Rangrf Ube2k Lrig1 Cox8b Chrna4 TDO2NIT2 Impdh2 Gmnn Crym Bacc1 Sucla2 Pura C1d Rbm38 GOLGA4TFF1 Ankrd2 Glrx Ptdss1 Kcna7 Apobec1 Ca2 Aadat Slc2a8
Hsp90ab1 Sbds Kifc3 H3c1 Hoxc9 Rab2a Fxn Mobp Mrps33 Rfxank AC125170.1 Pigp Twf2 Pycard Smarce1 Col4a2 Fah Rhoj Zc3h8 Ndrg1 Inpp5b Cryab Cox7c Ubc Me1
Mrpl39 Mapk12 Ptp4a2 Ptpn21 Nkiras1 Park7 Glb1 Pip4k2a H3c10 Pafah1b1 Gstz1 Papola Cd93 Snrpn Adh7 Pdcd5 Cope Gmcl1 Ube2v2 Adsl Fdx1 Mcrs1 Sntb1 Cops6 Ndufs4
Frg1 Mkrn2 Endog Pdlim5 Cox6a2 Rps26-ps1 Fkbp4 Crmp1 Pdzrn3 S1pr2 Kcnj8 Dnajc7 Gykl1 Crat Supt4a Atp5f1b Ltv1 Ckm Fabp9 Mlycd Papolb Jpt1 Mkks Psma6 Rbbp4
Uqcc1 Stub1 Dnaja2 Adnp Sparc Dido1 Surf1 Aldh1a3 Icam2 Cpxm1 Cebpb Eif4a2 Tspan3 Uso1 Homer2 Aifm1 Dnajb2 Pnpla2 Cmya5 Glrx3 Fam162a Pde4b Kcnj15 Cidea Urod
Hmgn2 RAB1 Esd Macroh2a1 Psmb1 Slc35b4 Esrrg Dnajc4 Psmb3 Hs2st1 Ppp5c Rad1 Hmgn2-ps Dbt Ephb4 Nat8f2 Cbx4 Psme2 Dguok Hacd1 Tshb Schip1 Praf2 St3gal6 Grina
Mlxipl Ugt2a1 Coq8a Hdac3 Nup210 Psmd10 Mmp15 Bace1 Nos2 Hnrnpdl Uchl3 Eif3d Xrcc1 Scp2 Mrps7 Becn1 Cbx3-ps7 Khdrbs1 Ethe1 Dld Gprin1 Hspb3 Phb2 CYHR1 Ndufb11
Eif2b4 Pfkp Sox18 Map3k14 Smpx Or13p10 Hsd17b4 Irf2 Tgfb3 Cct5 Vps29 Podxl Kcmf1 Polr2j Pgk1 Mdh1 Fem1a Mlf1 Papss2 Nppc Arfgap2 Actl6a Vamp5 Coxfa4 VDAC1FBXO17
Crhr2 Reps1 Gpi1 Nr5a2 Cyp7b1 Dhx15 Pou4f2 Oat Fibp Atp5mk Bnip3l Kcnab3 Mta2 Mbd2 Dmp1 Mc2r Ndufaf3 Ssr4 Rp9 Tnip1 Slc16a3 Nmt2 Sgcd Slc40a1 Fgf4
Atp5pb Kcne3 THAP11BAAT Lhx3 Psmg1 Man2b2 Phc1 Srp14 Hlx Hmgcl Syncrip Ank3 Mga Glce Gpr180 Tarbp2 Nkx2-5 1110004F10Rik Gla Mep1a Cnbp Asic2 Smim7 Gstt1 Auh
Dvl2 Psma7 Ppp2r3c Nat1 Sumo1 DUSP13 Hcst Rab24 Adss1 Ier3 Habp4 Itgb1bp1 Asb2 Ppp1r9a Gm10273 Styx Nudt3 Exoc7 Chia1 Vamp4 Hras Bnip3 Fut2 Psmb4 Glud1
Zrsr2-ps1 Dctn6 Mocs2 Nnmt Rhoc Noa1 Piwil1 Zfp58 Usp18 Ebf2 Pfkfb1 Ntng1 Laptm4a GABARAPMLX Snap25 Hspb1 Pcx Akr1b1 Cops4 H2bc22 Sspn Fbp2 Mafb Mast2 Dazap2
Bdkrb2 Hk2 Atp5pf Fmo1 Grcc10 Mpdz Prl2a1 Zfp706 Cfap68 Psmc1 Cpt1a Psma1 Aldoa Sh2d2a Psma3 Ngly1 Ndel1 Inmt Cast Hmg20a Selenbp2 Slco3a1 Clk3 Fbxl12
